Organism: Homo sapiens
Source: ChEA3 benchmark signatures
Content: genes that go up after a single transcription factor is knocked out, knocked down or overexpressed (GEO study)

Genes (301):
PHF20, ARL6IP5, MMUT, SLC25A26, FDPS, DSG2, ACTR2, ATP7A, TMC6, DUSP5, CTSA, NANOS1, TC2N, METTL9, RBP5, MPC1, PLPP3, FKBP15, JUNB, MGAT5, FCER2, HSH2D, PABIR2, LTA, CYBRD1,
CD83, GPR18, LYZ, TWSG1, VLDLR, SC5D, MTTP, NR4A2, GBP1, PKIA, IFIT3, CST3, RHOBTB3, KANSL1, STX6, HLA-DOA, PICALM, STOM, FNDC3A, FCRL4, SUCLG2, H2BC5, IFNG, CETN3, HLA-DPB2,
NMI, SIAH2, ARHGEF18, LNPK, SPG11, ERI1, TNFRSF1B, ZFYVE26, NUDT18, HSBP1, HINT3, ST7L, CIPC, CHI3L2, PPME1, UEVLD, TM7SF3, TPP1, LYRM7, ALOX5AP, CCL22, PRTFDC1, NISCH, BCKDK, MYCBP2,
LGALS3BP, PFKFB3, SKAP2, CCR7, LACTB, SMARCC1, CXCL10, CYB5R3, NHLRC2, ENPP2, IFI6, LPIN1, ZNF576, RP2, LDLR, GTF2H3, PTGER4, HLA-F, TMEM131, UCK2, NAPB, RGCC, PFKFB4, CXCL9, CD40,
TOR3A, MTLN, EML4, RIMKLA, TTYH3, CDK6, TYW3, CSNK1G2, PCED1B, TMX3, SLC35A4, IL24, ZBTB32, MAP3K8, RBL2, PIGA, RGS2, LPCAT1, PTGER2, FSCN1, POC1B, UNC119, TMEM135, CCR6, MAP4K1,
TNFRSF11B, ZFP36L2, LPAR1, AP4E1, SERTAD3, DPM3, NME6, FKBP1A, LEPROT, TRIP10, NAT14, RAB4B, TAPBP, CCDC14, DAZAP2, ERH, ETV5, NCSTN, PIK3CG, NUCKS1, COG1, LAG3, ANLN, RARA, MIR1228,
CREBRF, LGALS8, MGME1, RAB31, TTC32, FOS, UBE2J2, KLHL13, RND3, HLA-DOB, KLK1, RNF14, CENPM, OSGEP, TOM1, UBAP2, PON2, ZBTB46, ASF1B, LGALSL, LAMP3, PKHD1L1, DBT, DOCK10, ALPK1,
STXBP2, XPNPEP1, IER3, ASXL2, SATL1, PTGR1, ZNF654, HIBADH, RSAD2, KYNU, MARCKSL1, IL4I1, SLC27A5, VPREB3, CARHSP1, ADAM19, CHCHD10, SPRY1, BHLHE40, ITPRIP, INSIG2, HLA-DMA, SCO1, PEX11B, CYB561A3,
TDRD7, MCRIP2, EXTL2, DIS3L2, BTBD1, CD1C, CD1D, HADHB, UVRAG, SPATA7, GPR65, TNF, STK36, DUSP3, DDX60, FAM234A, ENPP5, TAF2, TGFBR3, LY96, PLSCR1, MARCHF5, ARL2, EEF2K, ITGA1,
ST3GAL5, LYN, EGR1, LIMA1, GM2A, SLC16A3, TMEM63B, BSG, SPRYD4, FCRL2, SYPL1, IRF8, TMEM45A, KIF1B, DUSP2, NFKBIZ, HDHD2, IFI27, ZNF395, EDRF1, TOM1L2, HIGD2A, M6PR, STX8, GRAMD2B,
EPN1, TNFSF13B, SLC44A2, IFFO1, MIR586, XCL1, CD82, DYNLT1, BRK1, ANTXR2, ITPKB, GOPC, TIMMDC1, PRPF40A, N4BP2L1, TNPO1, DNM1L, INTS3, ESRP2, AKAP11, PNOC, TRAPPC6A, AP5M1, CD69, NFYC,
DPYSL2, ID2, ADPGK, SMAD3, GRN, CPOX, TNFAIP3, EBI3, DYRK2, RRAGD, LACTB2, TMEM200A, LIAS, LHX2, MOB3A, MAP3K15, IVNS1ABP, VRK3, NAPSB, CCL5, ENPP4, PBK, CTSS, RAD54B, ANO6,
PLS1

Experiment: NFE2L1 KD HUMAN GSE50588 CREEDSID GENE 2804 UP
